# TAF15 (DataSet_02_163)

Organism: Homo sapiens
Source: KnockTF
Method: differential expression after knockdown or knockout of a transcription factor or cofactor; direction is not given

Most changed genes, in the source's order (500):
HBB, CLMN, HSPA12A, LINC03040, MYOM2, LY6G6F, ABCA12, MPIG6B, SNX15, SCNN1D, LARGE1, ETS1, ECHDC2, SLC25A34, CLUL1, DCN, SGCG, MGAT5B, MYO1G, PRKCE, MTTP, LSP1, MUSTN1, KCNJ16, UNC5B,
CD274, SAMD11, ANKFN1, VLDLR, FGG, TRPV6, TSPAN7, CYP2F1, DRC3, ANKDD1A, NOTCH3, ESRP1, CD101, ATP2A1, FGL1, DNAJA4, ADCY4, PDZK1, SCN5A, CLDN4, TANC1, RELB, RTL9, SRRM3, YBX2,
ARK2C, SUSD4, SELPLG, CALCRL, ABLIM1, HIC1, PDZD7, KCNRG, IL21R, HMX3, SIPA1L2, RGS3, TSPAN18, AP3B2, TCEAL7, ROCK1P1, NPR3, UPK1B, VRTN, LGSN, TPPP, LRRC32, AKNA, CCR7, SIGLEC10,
ZNF483, ESR1, NECAB1, FBXL9P, NFASC, TMEM51, MIAT, MTRNR2L8, ROS1, BDH1, TBX6, SCN4A, COXFA4L2, CPA5, PIK3R5, IL17RD, JAKMIP3, SERPINC1, TUBB1, ITGB3, ZNF516, TLR1, SPRR2D, RBM46, ATF5,
SULT1C4, MYO1A, ABCB11, COBL, OTOF, SYNE1, ATP10D, IL20RB, ABCC3, GEM, CPZ, CLU, WWC1, CAPN5, BMP6, HEG1, ID3, RGPD8, DNAH17, EFHD1, C1orf21, MGC16275, PLA2G4C, SLC4A1, CDT1,
G0S2, PDE1C, ASS1, RPS6KA2, GNAL, ZNF773, TRIM73, TMC4, KCNG1, POPDC2, DENND1C, EVI5L, S100A10, DDO, TGFB1I1, ZNF415, LCN2, STBD1, COL25A1, AQP7, TMEM160, APOA2, ATP8B1, HSD17B7P2, TSHZ3,
GLIS2, SYCP3, SAMD3, SEMA3E, TMPRSS5, CRISP3, CSF3R, HLA-DPA1, GSDMA, PCDHGA1, TEX14, ARG1, DSCR10, IDUA, CDHR2, FERMT2, CDK3, ZSCAN18, JAZF1, HEPHL1, KRT79, CBLN3, PRKN, GCKR, SLC4A4,
KCNAB1, C12orf75, PDE6G, ARHGAP30, CMTM7, CUEDC1, MEI1, RNF208, CCDC144BP, HES7, PHGDH, BICDL1, FMN1, ALPL, DNASE1L2, RHBDF2, CNTD1, DOP1B, AZU1, TF, SLC41A2, CDH1, VASH1, MYBPC2, LAMB4,
SLC26A4, OGFRL1, MDGA2, CLVS2, DGKI, GBP4, ZNF793, ATL1, RGS9, FTCD, TSC22D3, TRAF1, NEFH, S100A4, TRIM2, HDC, PDZK1IP1, PCSK4, TSPAN5, PAQR9, MYH3, RAP1GAP2, TEKT5, C10orf105, TNFSF12,
SH2D1A, CPNE5, PAPPA, SCAND1, RGL3, CRYAB, ENTPD2, TIMP3, BBC3, PPL, KCP, SPATA8, HBD, PITPNC1, ZNF524, PRUNE2, NPAS1, LILRA2, CTNNA2, TMEM40, HPN, WFIKKN1, ZNF414, FAM171B, TDRD9,
AK5, RPSAP9, ALDH3B1, ARAP2, LRRC25, CFHR1, DECR2, GDF15, C1orf56, C1QTNF5, TGFB2, PRTG, COL3A1, NPR1, ABCG4, SH3PXD2B, ZNF682, ZNF568, ATAD3C, PPP3CA-DT, TAC3, TRIB3, ULK1, TXK, ARMC3,
PRSS8, NOS1AP, EEIG1, CACNA2D2, CCDC74B, FPR3, ALDH8A1, CFAP299, CEL, NDUFS7, BCHE, F2RL1, MOBP, KCND2, SMOX, TMEM105, FER1L6, PRF1, LAPTM5, PGM1, TMTC1, GPD1, ITGAM, OCLN, PCDHGA6,
SF3A2, ACP5, PHLDB3, TULP2, ACSS1, MGAT4A, WASF3, BCL2A1, FOLR1, CCDC81, CTSE, IGF1, LRP2, HHIPL2, MLC1, F12, SLC6A19, CFAP410, CDH23, INHBE, HECW2, NR3C2, PTPN6, GNAT2, RNF125,
ZNF732, TMEM92, TMEM86B, BBLN, TBC1D10C, NCF4, PGAP1, IFI16, AQP3, PADI4, ATP1A2, ANKRD44, ABCC11, XG, DISP2, CRIM1, PDLIM3, CDYL2, RSPH10B2, DSEL, RND1, OTOP2, SP5, XKR9, PDE2A,
PAX6, PALM3, AKR7L, TRAPPC6A, RPH3AL, NLGN2, PANX2, NR5A2, LFNG, ACSM1, HIVEP2, SNAI3, ZNF185, CD109, CNIH2, DPM3, CLDN6, BCAS4, BNIPL, S100A14, SLC2A9, NKX3-2, MNDA, PLB1, UBTD2,
FABP6, FES, ZNF648, GPNMB, ITPKA, PLEKHN1, FCGR3A, SH2D3C, BSN, SERPINB8, HKDC1, CYFIP2, TRAPPC5, PLEKHF1, HYDIN, BMX, TSPOAP1, AGAP2, SNORA71A, SLC30A3, MUC4, MS4A3, TUBG2, CAMK2A, PRR12,
MATN2, EML5, HTRA3, FRMD3, CTSO, SMAD7, COL5A2, GRAMD2B, IL11, SV2A, GDPD5, RAB15, ATP13A4, RTKN2, ERC2, FANK1, BCO2, ADM2, SH3BP2, IL33R, PABPC1L, ALS2CL, TSPO, CELF4, MXD3,
RFX1, PECAM1, RRAGD, TRIM9, JAG1, COL9A1, MREG, TNS4, CSGALNACT1, RBMS1, SEMA3D, CCL5, HDAC4, MMRN2, GRIK1, SATB1, TMEM108, APBB2, GCNT1, LAMA4, FAM107B, MYOM1, UBASH3A, ODAD3, SIVA1,
MST1, MYH7B, FJX1, GRIK5, MYG1, HYI, SAP25, MLXIPL, RPGRIP1, CLCNKA, SPON2, SPATA22, DGKG, TRIM15, AMH, TLX1, SCN8A, C1QTNF12, SGCE, FLJ44511, SCARNA2, ZNF836, FLT1, NBR2, ABCG2,
IRS1, ALKBH7, CDC42EP1, NUBP2, FREM1, REPS2, FAM106A, WDR18, CDK18, GAA, MZT2A, SIGLEC8, SAMD9L, SEMA6C, EMBP1, NFIC, BIN2, VNN2, LAT2, SPSB3, TMCO4, DCST2, GLB1L3, GPR155, PCK2
